Organism: Homo sapiens
Source: Enrichr library LINCS L1000 Chem Pert
Set type: genes differentially expressed after treatment with a drug or compound
Resource: https://clue.io/

Up-regulated or higher (25):
COL11A1 KLRK1 CCL4 AOC1 CCNF CCL5 AURKA GZMB GNLY GZMA CDC20 STK10 SLC2A5 COL3A1 CERS6 ZNF91 LYPD1 CD8A LAPTM4B RAB4A MT1H TUSC3 NPTX2 VNN1 WT1

Down-regulated or lower (62):
CEBPA, FABP5, OPN3, MAPK13, CTSH, FKBP1B, HYAL1, UBE2C, IGFBP5, DEFB1, LYZ, HMOX1, SFTPB, TOP2A, S100P, RAPGEF5, TGFBI, CDKN1B, TRIM2, FGFR3, PLPP3, FRZB, CNDP2, RNASE4, HERPUD1,
MAOA, MYC, ALDH1A1, SCGB1A1, NEDD9, TNFAIP8, KAZN, CIDEB, CDK1, PENK, MAN1A1, SPEN, TFPI, EMX2, NAMPT, CEMIP, HLA-DOB, TACSTD2, CBR3, ANG, CSTA, COBL, RAB31, PSMB8, TCF4,
WNT5A, LAMP5, RASGRP1, POU2AF1, H1-10, UGCG, CD200, CRLF1, NUDCD3, TNFAIP6, DNAJB9, HLF

Gene list: LJP006 HEPG2 24H-BI-2536-0.12
